Organism: Homo sapiens
Source: Enrichr library Sciplex Drug Perturbation Signatures 2025
Set type: genes differentially expressed after treatment with a drug or compound
Resource: https://jaspar.elixir.no/

Up-regulated or higher (499):
ERAP1, WASF2, EPS15, HBE1, LARP1, R3HDM2, GABPB1, MED13L, IPO9, PCDH9, PITPNB, CPSF6, ACBD6, ZNF148, SQLE, ZNF652, SERBP1, STXBP5, ABL2, RPS21, LBR, RAB31, ITFG1, OS9, CALM2,
IARS1, USP3, RNF24, UBR3, SNX4, RPS11, CCDC7, PHIP, CHORDC1, B4GALT1, PPP2R2D, AKAP12, NIPSNAP2, PFKP, MED23, TRIM56, CCT7, RBM25, RHOBTB3, POLR1D, AKAP8, MACROD1, MAPK1, HMBOX1, ZNF292,
CCDC88C, EIF3H, LRRC58, AP2M1, RABGAP1L, PSMB1, AFF1, TPR, FNBP1, OSBPL9, GFPT1, SNRK, OXCT1, MYCBP2, PPP1R12B, KLHL12, HSPA5, DENND4A, PARP4, MDH2, BAZ1B, H2AZ1, PSMD5, HERC1, DLGAP4,
FTH1, WRN, PSMD2, PDLIM5, CALR, CSDE1, SCAMP3, ACTN4, IGF2BP3, PRR14L, TMEM267, TBC1D5, RCAN2, UBE4B, ATG7, PROC, THOC2, FRYL, NIBAN1, RPS8, ENO1, HIVEP1, TFRC, UQCC1, RPN1,
EEF1D, CUX1, SCAF11, SERPINE1, BABAM2, KIF4A, RBM23, TLK2, E2F3, STEAP1B, SSR2, XPO1, AKAP9, CDC14A, TTC19, NEMF, FAM216A, ATL2, ABHD18, TBC1D22A, MRPL42, TLN1, FUS, FAM13A, ATP5IF1,
RABL6, NELFB, SLC25A12, BMS1, POLR1A, PRELID2, ZNF445, ZFAT, UNC13D, CDC42BPA, DDX56, ZNF121, RPAP2, DMXL2, STAT5A, METTL16, DENND1A, RBM15, SSBP2, GSPT1, HNRNPL, PPP3CB, SNRPB, FNDC3B, LDLRAD3,
ANO6, SORCS1, TOP3B, H4C8, RPS9, VIM, RNF121, BCAT1, PPIG, NCLN, LIMS1, PRKX, MTM1, MAP2K5, TAGLN2, MLXIP, NCBP3, USP12, SNRNP200, DNAJC6, NOLC1, POTEF, RESF1, ZNF655, OSBP2,
RPL5, HMMR, CCDC174, CMC4, HBS1L, MAP3K1, NFIA, NUP58, FAT1, PGAP2, ANK1, ZNF143, MTDH, GPBP1, ASPM, HERC4, ARHGEF11, MYDGF, PIEZO1, TRA2A, FAM168B, PDIA4, KIAA0319L, MCM3AP, SERPINA2,
SUSD1, CENPF, SLC25A16, UBAP2, WDR43, TMEM123, STAU2, ICE2, ATRX, UBE2E1, SEL1L3, TTBK2, RSRC1, CSNK2A2, NUP210, DOCK9, RPS6KB1, XPO4, NDC80, PFN1, ANXA4, CNTRL, ZRANB3, LYRM4, SMIM44,
FBXL13, KPNA2, PRDX1, ARID1A, SCN9A, RUNX1, SLC6A8, PRRC2C, FBXL17, OGA, DNAJC5, ATAD3B, BRIP1, MKI67, LMNA, KIDINS220, BMPR2, TET2, G6PC3, FKBP14, NCOA1, SLC71A2, RARS1, ANKIB1, PPIP5K2,
ATP1B3, SNX6, YY1AP1, MAML2, AFTPH, UBXN2A, DCAKD, POLGARF, HDLBP, HYOU1, NFE2L2, HOOK3, SERTAD2, IDH1, ODR4, UTP20, LRP6, MTHFD1, RPN2, TEX2, PKN2, TBC1D32, NUP153, IBTK, SPTBN1,
NUCKS1, CENPE, ADAMTS14, SENP5, RPTOR, STX12, GMEB1, ZNF44, HIBCH, TRAF3, GDNF, MTF2, GRB10, OLA1, SNX29, LAMP2, MOSMO, DHCR7, SPTAN1, SLC38A6, BDP1, PAICS, HSP90B1, GPC5, MSI2,
BOD1L1, NUP214, CLASRP, DNAJB6, BRD4, HSPD1, MDN1, CDK6, RAB8B, WDSUB1, HILPDA, SLC52A2, PARN, ENSA, SLC5A3, WDR12, ZKSCAN1, ZNF638, AGAP3, ARHGAP15, ST3GAL2, IPO11, TOP1, P4HA1, NUP62,
U2SURP, JARID2, TCF12, TATDN3, USO1, SMARCC2, AKAP10, BCL6, RPS18, VCL, PIGM, DNM2, ADGRB3, RPS5, CPSF3, USP33, NT5C2, ATG10, RRP36, USP14, NAA25, PRKCA, NUP155, RNFT2, HSP90AB1,
ROBO2, CLCN3, TRAPPC9, NUDT3, MINDY2, MLEC, TMOD1, DNM1L, ARID4B, GATAD2A, CDC123, PPP2R5C, RAPGEF1, GP6, CDC37, SDCCAG8, TOP2A, NUP160, DECR1, SREBF2, ATP5F1A, GABRG3, TUBB, ARID3A, PATL1,
UPF3A, TAF2, KIF2A, RCSD1, BACH2, RNGTT, IQGAP2, EIF3K, VPS41, PABPC1, SLC25A5, KLHL5, ABCF1, PHF21A, ZNF385A, UBC, RPL32, ZNF787, SAMD8, FAM78A, BCAS3, WDR36, PIGL, SRRM1, SQSTM1,
QTMAN, AAK1, ZNF207, CHCHD3, APPBP2, FLOT1, CDYL, KHDC4, TFPI, DIAPH1, ALS2, MAP4K3, STON2, DNAH14, ACTR6, PIBF1, TNIK, ARFGEF1, GMPR, ERC2, NR2F2, MAPK8, MZT2A, PAFAH1B1, EZR,
FLNC, LMAN1, TMEM131, VARS1, MRTFA, ADAM10, HS2ST1, ZCCHC7, PRDM2, EPC1, AVL9, TLK1, PAN3, TMEM161A, NIPBL, ZNF146, KIF18B, STT3B, MAST2, HNRNPA3, MBOAT7, CREB1, MRPL20, TAFA2, DSCAM,
CPQ, KDM5B, HNRNPM, IKBKB, ZRANB2, RSRP1, CBX5, YY1, MBNL2, EIF3A, HSPA8, DIMT1, NDUFV3, ELOVL5, SET, GLG1, CREM, ATF5, RPL27A, FOXK1, NLK, ZFAND1, ATP2B1, HEATR1, ARID2,
GAPDH, NMNAT1, NCOA2, EVI5, SUMF1, CD53, SENP6, CTCF, ZMYM4, GNG5, NUCB1, CPED1, EIF4G3, POU2F1, DDX6, ZNF124, RAB2A, RPL7, COG5, CDK19, MBOAT2, CAPN7, ATP5F1B, SRP54

Down-regulated or lower (500):
SIK3, CSE1L, AHCYL2, PITPNM2, SLC25A25, EGFL7, SH3D19, PTH2R, IWS1, ZNF347, LDLR, PLS1, KRT8, GOLGA4, PPARD, YES1, NR3C1, SEPTIN11, ANTXR2, ZFPM2, SOX6, SLC24A4, ASH1L, ATP13A3, PDCD6IP,
CIAO2A, LRBA, TMLHE, RPS29, PDZD8, CCDC12, ZNF407, TNFRSF1B, LCORL, OSBPL3, INTS9, ZFAND3, AXIN1, CD2AP, DCTN4, RHOA, MAP3K5, KATNBL1, SEC24A, PRKCI, SSH2, MCAM, MFHAS1, MTHFD1L, TET1,
PHF12, ATP2A2, UBR2, BRCC3, MAP4K4, NUFIP2, TOGARAM1, GOLM2, SMURF1, ZFX, PFKFB3, SDF4, SLC25A42, RCC1, AGL, STK24, PRPF38B, RNF114, HOMER2, RNASE12, GCN1, CARS1, UBR1, RASSF3, NDC1,
CDKAL1, CCDC57, PTK2B, XPR1, NDE1, GALNT5, CEP295, ELOF1, TOPBP1, NOC2L, SMARCAD1, RNF34, IGF2BP2, PRKDC, HPCAL1, CENPC, FANCA, MROH1, UBE2L3, RARS2, FLNB, MEF2C, AP3B1, RAI14, POGZ,
CHSY1, PXDN, NDUFA10, SLC8B1, ATP6V0A2, JPT1, CCNY, TRIM33, PPHLN1, MARK3, YWHAG, STRN3, MEIS2, MOB3B, USP15, DFFA, SMPD4, LATS1, ETV6, P4HB, TOP6BL, FTO, SHLD1, ITGB3BP, SSR1,
EXOC6, SPIDR, SAMSN1, DGCR8, GSE1, RALA, TTF2, FBXW11, SCARB1, CCDC91, KMT2C, AEBP2, EIF2AK1, TMBIM6, PTPRA, MCM4, NETO2, ADAMTS3, NGLY1, INTS4, DNAJC9, SP3, TFF1, MTHFR, DST,
EXOC4, ACTR3, TTC7B, BRIX1, TDG, TFDP2, VTI1A, FOSL1, DNAJC2, TOP3A, KHSRP, SH3GL3, ABL1, MGA, KDM4A, PACSIN2, SERF2, TTC3, H4C3, PIP4K2A, COX6C, LMBR1, ITGB1, SLC10A7, MARCHF6,
CADM2, POLE, FBXO17, NPEPPS, DYNC2I1, RPS6, MAN1A2, FKBP5, CEP192, SNRNP70, SHLD2, SLC39A11, PLCL1, TTC17, LSG1, RHAG, PPIL2, BAZ2B, NFATC3, RSU1, ZNF274, HECTD4, FAM193A, GNB1, EXO1,
SPTLC2, CEP350, AHDC1, RALY, LIN9, DNAAF9, NCALD, RHD, VOPP1, PKP4, STRBP, LAPTM4B, RNF216, TOMM20, CTDSPL2, PCM1, GLYR1, ARID1B, ARL15, PNPT1, DNMT3B, MARCHF3, SLC38A2, ATF7IP2, SCAI,
HBG1, ABCC5, ARHGAP24, DARS1, PRKAR2B, CEBPZ, HELQ, ACACA, HLTF, CDK12, BMP2K, MIPOL1, NCOA4, KDM2A, BCOR, SMURF2, PLEC, KDELR1, ACSL4, CSMD1, ST3GAL3, CASS4, SAMD4B, MYO3B, TMEM135,
USP32, SENP7, HIP1, TNFAIP8, GDA, DNAJA3, PRKAA1, VPS45, SLC25A17, RBM10, PRKCB, TEAD1, DNMT1, RBM26, PHACTR4, CENPP, ITGA5, SYNCRIP, PPP2CB, TRIM24, SLA2, CUL2, LTBP1, GGNBP2, KATNA1,
WDR44, OGDH, MUSK, LOC112694756, TASP1, CTDSPL, DNAJC1, NF2, ANXA1, TAF4B, ABCB9, CDK7, ECE1, SMYD3, CLSPN, CUL5, DNA2, TENM1, INVS, SMC1A, CCNT1, CPEB4, ZNF611, GMDS, GRB2,
GAPVD1, SKP1, CEP85L, FGF13, CRKL, COP1, CCT3, SCAP, MICAL2, COMMD10, TSEN2, DAPK1, IGF1R, KCMF1, ADGRV1, CBFA2T3, RO60, SCFD2, RIPOR3, NSMCE2, GPATCH8, ERICH1, REV1, ANKRD17, PTK2,
APTX, VAPA, FUCA2, ARID4A, COG8, RPL28, GOLPH3, DOCK8, DNPEP, NFIX, SATB2, CELF2, METTL15, G3BP2, CMTM4, PEX14, MMS19, ZNF367, POLA1, SOS1, SEPTIN6, SKAP2, UBE2J2, PARG, COA1,
DENND5A, TUT4, CHEK2, NVL, NKTR, MRPL13, UPF3B, SAMD4A, SMC5, MYH10, FAM120A, CR1L, BMPR1A, LARS2, BPTF, EIF4EBP1, MED12, MIB1, BCR, MRPS27, CELF1, MTPN, ACSS2, CNOT10, CLASP1,
TRPM7, VDAC2, SUSD6, TET3, XRCC5, SLC38A10, RPL29, MAP3K7, STAT3, MASTL, CPEB1, MIA3, MTCL1, POU6F2, KAT2B, ACSL3, ATP6V1F, SMCHD1, TMEM43, TAOK3, BTF3L4, NCKAP1, FAF1, CDC45, MACF1,
UBE4A, HIPK2, FOXJ3, ABCC4, PSMA1, TYW1B, MAPKAP1, PHTF2, RERE, RORA, BRCA1, AP2B1, EIF4G1, MCM10, FNBP1L, RNF217, SETX, SYNJ1, UTP14C, DLG1, AK1, DCHS2, CDC27, AMBRA1, PUM3,
TNRC18, KIF24, PTPN7, MYB, CALU, ASPH, RTN3, GCLM, PCED1B, RPL15, TJP1, GINS4, PPP1R12A, EML4, IL23R, GRK3, ATAD2, FNBP4, TBL1XR1, LPIN1, DENND1B, FOXO3, USP37, ANAPC5, EZH2,
NPRL3, TNRC6B, MLH1, RSF1, KIF5B, TUSC3, ACTG1, INSIG1, ORC5, TNPO2, KPNB1, PRKCSH, EIF3E, RAB10, GRIN2D, BLTP3B, ASH2L, NUP93, SUZ12, STRIP2, FGD6, PTGFRN, BLM, HM13, SLC6A6,
TNPO3, TYW1, STYXL1, HDAC1, ST6GAL1, NOP58, TASOR2, OCIAD1, STT3A, PTPRC, TTC27, RTF1, MED27, BAZ2A, NCOA7, ZNF609, RBBP4, AGAP1, IFT88, GALNT15, NF1, MYO1D, ERC1, TRPS1, DMD

Gene list: K562 AMISULPRIDE 10NM 24H
